# HSD17B4

Organism: Homo sapiens
Source: Harmonizome dataset LINCS L1000 CMAP CRISPR Knockout Consensus Signatures
Set type: gene perturbation
Association: gene-gene associations by differential expression of gene A following perturbation of gene B
Measurement: gene expression by L1000 assay

hydroxysteroid (17-beta) dehydrogenase 4. The protein encoded by this gene is a bifunctional enzyme that is involved in the peroxisomal beta-oxidation pathway for fatty acids. It also acts as a catalyst for the formation of 3-ketoacyl-CoA intermediates from both straight-chain and 2-methyl-branched-chain fatty acids. Defects in this gene that affect the peroxisomal fatty acid beta-oxidation activity are a cause of D-bifunctional protein deficiency (DBPD). An apparent pseudogene of this gene is present on chromosome 8. Multiple alternatively spliced transcript variants encoding distinct isoforms have been found for this gene. [provided by RefSeq, May 2014] (NCBI Entrez Gene Database, 3295)

Increased expression (250):
TLR4, NTRK2, IFIT1, CDCA4, AKR1C3, POSTN, GSTM3, SLC4A4, PEBP1, RARRES1, PDE4B, RB1, MAL, COL15A1, CXCL12, FHL1, TMEM47, SFRP1, XIC, GNAS, ADD3, FABP4, CALD1, PLK1, SATB2,
ITM2A, CLCA4, OLFM4, A2M, PDCD4, KCNJ15, CXCL14, OLFM1, S100P, PNMA8A, DMD, SERPINA1, NAP1L3, IVNS1ABP, ACAT1, SLC14A1, PLP1, GRIA2, IGLL1, QKI, HIGD1A, DNAJC6, TAF9B, ZFP36L2, GPX3,
DHRS9, GPRC5B, FGFR3, PDE1A, FABP7, NUDT21, SRGN, LZTFL1, HSBP1, TXNIP, BEX1, LEFTY1, IDH2, TADA2A, LRP2, TSPAN7, WFDC1, DPYD, MAP2K6, KCNJ16, PRDX3, MGP, GLUD2, CCP110, GCA,
ENOPH1, CRYAB, COX7A1, RDX, SPARC, CD302, CA4, DEFA4, SLC1A4, SRI, CEACAM8, BHLHE41, NAP1L2, COL8A1, ADK, CRIP2, VIM, AZU1, ACAT2, PDZRN3, CST6, MAB21L2, VCAN, STC1, PDE2A,
RCAN1, SYNM, PAK1, STEAP1, ACTA2, ITGA4, RBBP4, ANO10, PRKDC, CD177, FLI1, PSMD10, POU4F1, CAV2, TMEM38B, BUB3, HLA-DRA, GATM, DEFB1, F3, HTATIP2, PKP4, PHYH, DLD, TOMM20,
RNASE6, SCRG1, MYCN, XPO7, IDI1, CSGALNACT1, CUTC, EFHD1, DHRS11, SMC1A, IGF2BP3, CELSR2, CTNNAL1, PCDH9, PMP2, CEACAM1, ADAT1, MYH11, ARL3, ME2, FCGBP, BEX4, VDAC1, CYBA, SPARCL1,
TFF1, ZNF451, ACKR3, B4GALT6, CLDN8, H1-10, ITSN1, TXN, SPA17, PIP5K1B, PYGL, NEBL, SLC26A3, IGFBP5, CYP26B1, ANKRD46, CCNE2, DDHD2, UGT2B28, NME4, WIF1, GSN, PCGF2, DIP2C, SDC2,
CTSS, CPE, YWHAB, NXPE3, AOC1, SORBS2, AKT3, MAN1A1, ACE2, ARPP19, HLA-DRB1, ARMCX2, STAP2, TRPS1, GPD1L, DAZAP2, AK5, LANCL1, CETN2, CD74, MS4A12, ASCL1, CTSV, CEACAM7, FMO1,
ADAM28, CHRDL1, ARMCX1, CD1E, AFF1, RAB4A, PDZK1, USP46, PSMB3, NIT2, MDFIC, GBA3, PEX2, THBD, DUOX1, TRAPPC2L, PPARGC1A, SKAP2, RPA3, COX15, ACSF2, SUCLA2, MPO, CLIC3, TENT5C,
AQP1, ZEB2, TBC1D31, DAXX, CD96, ZG16, CDA, TACC1, MS4A3, VRK1, PLAAT4, PADI2, FGF1, FIRRM, MAD2L1, ATP1A2, CHEK2, TSHR, PRTN3, TGFA, ERAP2, DKK1, ABHD10, HMGB3, CBR3

Decreased expression (249):
DNAJA3, HPGD, CANT1, PXDN, RPS4Y1, C2CD5, CYP4B1, SPON2, IER2, ATF3, AZGP1, TLCD3A, CARMIL1, PLXNB2, BST2, WT1, CFB, MMP9, IGFBP2, HMOX1, NUPR1, NUSAP1, PRR7, ASNS, TBX2,
PDLIM2, GAB2, EGR1, GDF15, PPP1R15A, KDM5D, CCL20, AIM2, CD81, PTK7, ADGRG2, H2BC12, LSP1, TRIB3, STK10, CXCL13, FPGS, RAB15, YTHDF1, MLPH, ASS1, F12, SMAD3, MT1M, TMSB15A,
ZMIZ1, KRT19, TGFBI, MICAL2, RETREG1, ARGLU1, MMP2, CYB5A, TMEM45A, FOSB, BCAT2, RNF167, PDIA3, CLIP2, LIF, VEGFA, AUTS2, RIC8A, TSPAN13, NR2F6, TSPOAP1, BCL3, PGGHG, SERPINH1, CEMIP,
CTSD, EXT1, SLC43A3, MMP7, GPNMB, ABCC3, GCH1, SPON1, PMP22, LRP4, TMED9, SLC3A2, TES, CSK, GAREM1, CCL19, ARHGEF2, RGS13, PFKFB3, CHAC1, FCN3, SOCS1, TPM4, LHFPL2, FGFR1,
NKX3-1, SEPTIN9, CDIPT, C1R, IRF7, KRT18, RESF1, EIF2AK3, MBL2, LYPD1, ABHD4, STK26, SRD5A1, SPATA20, GPR18, TPSAB1, JMJD6, GAS1, EGFL6, MEIS2, TBC1D4, CLDN4, IKZF1, CEBPA, METTL17,
RAB17, TBL2, KEAP1, LAT2, IRF8, TIMP1, PHLDA2, DDIT3, SLC2A1, DCHS1, ADAM12, SLC7A11, P4HA1, BLVRB, EIF5A, TENT4A, MCUB, MINK1, CTSB, CD9, SLC25A46, BCL2L1, ZFP36L1, CAMK1, SERPING1,
SLC30A1, C1S, CD55, LAMP1, TRIB2, ARPC1B, CASP8, GARS1, FUT8, FBLN1, SETD5, NR4A1, SIDT2, GADD45G, CHI3L1, LGALS3BP, DHRS7, CA12, CAMKK2, MKNK1, ISLR, KLF10, APOC1, ATG101, MAPKBP1,
APOA1, TNFRSF10B, USP18, SULT1C2, CYTH4, AP3D1, RAB8A, ARMCX3, DAPK1, SLC67A1, IL6R, MMP13, LRRC15, AEBP1, ACOT9, ZNF232, DDX3Y, LTB, FMOD, SMURF2, LGALS3, CUX1, RALA, C11orf24, HSPB8,
SLIT2, DCN, ZFPM2, JTB, EIF1AY, LAMC1, GTPBP2, IFI30, SAMD4A, GADD45B, RFC2, BCAS4, ACP2, IFI16, IL32, PPFIA1, DRAP1, MLF2, DENND2B, MMP11, HMBOX1, ZYX, SLC38A2, RBCK1, P4HTM,
FADS3, PLIN2, NPTN, B4GALT3, MMP19, SEL1L3, IFRD1, MAEA, STC2, LTBP2, H1-0, FOLR1, PFKM, PLXNC1, HYOU1, UXT, BEX3, LEF1, MMP14, CTH, NPDC1, LOC105375355, C1orf56, TNFSF13

Link: https://ncbi.nlm.nih.gov/gene/3295
